# TIFAB

Organism: Homo sapiens
Source: Harmonizome dataset LINCS L1000 CMAP CRISPR Knockout Consensus Signatures
Set type: gene perturbation
Association: gene-gene associations by differential expression of gene A following perturbation of gene B
Measurement: gene expression by L1000 assay

TRAF-interacting protein with forkhead-associated domain, family member B. TIFAB associates with TIFA (MIM 609028) and inhibits TIFA-mediated activation of NF-kappa-B (NFKB1; MIM 164011) (Matsumura et al., 2004 [PubMed 15047173]).[supplied by OMIM, Mar 2009] (NCBI Entrez Gene Database, 497189)

Increased expression (250):
MBD1 TFPI2 DNAJA3 RNF167 ALCAM MLPH TNC NID1 COL4A5 P4HB RAD23B PCP4 SFRP1 ECHDC2 ZFP36L1 ANO10 MTUS1 TGM2 GANAB LRIG1 TNIK BASP1 TBL1X EGR3 AKAP12
CITED2 UBR4 DST NAV2 ATP8A1 SEMA3C SMTN ACADVL HMBOX1 ALDH1A2 CXCL9 BCHE PDGFC SLC19A2 DIXDC1 SIDT2 SRC IL6ST CHD9 PER3 PTK2 SRPRA TOB2 RUFY2 NELL1
FASN NFIB RGS1 ELAPOR1 ARID1A RAPSN FBN1 NUMA1 CADPS2 VEGFC TBC1D4 ITPR1 TLE4 MYO5C LSM5 HUWE1 ZBTB20 CXCL13 SEC16A RUFY3 GNAS DVL1 LONP2 RNF144A ARMCX2
SVIL MAN2A1 SMARCA1 GALNT7 NCAM1 GSDME DVL3 KANK2 ADGRA3 MAGED1 RAB38 CPS1 PRUNE2 PRKCB ARPP19 BNC2 SETD5 OTUD3 MEIS2 IDO1 TUG1 PBX1 NKTR PACSIN2 QKI
GOLGA8A LYST CSGALNACT1 ACSL1 EIF2AK3 RERE SMC1A TCTA LAMC1 BTBD3 HAL SUCLG2 FRY GNA11 PRP4K PAN2 ERLIN2 CXCL12 ADARB1 ACTN1 C1orf115 DACH1 MACF1 RHOB JARID2
PRKAR1A NIBAN1 ZBTB18 TEX2 PAK1 HCP5 CCNL2 KCNJ2 G6PD SOBP CCDC47 AKR1B1 RPS6KA2 EPS8 BLTP1 CPB1 SPOCK1 ZDHHC6 MON2 IRS2 SCAF4 IGF1 PLAGL1 BCL6 TTC3
HMG20B JADE1 PKD2 CDK13 MAML1 TBX3 SRRM2 SACS ENPP2 GNG11 ATP2B4 CPE ZSWIM8 NES SETBP1 WWTR1 BAZ2B ITGB3 ZCCHC24 TSPYL5 UBL3 SMARCA4 PALMD CUX1 ATXN1
IDH2 WDFY3 ATP10D SLC25A11 ASAP1 ARL4A TARP SPEN NETO2 ARMCX1 INPP5A ATF7IP PSD3 FGF13 ZBTB38 LY75 FADS1 SIAH2 HLA-DPA1 BBS1 GATM ENTPD1 MS4A3 ENTPD4 CADM1
GREB1 PILRB USP4 TGFBI PRKACB PLK2 TGFBR2 MAF CPD TMEM158 PTGER3 ADGRL4 CAPN6 SRGN PLA1A CYBRD1 PPP2R3A GARS1 TMSB15A FSCN1 CSAD TBC1D9 XIC FGFR1 TSC22D2
ANO1 PHB2 FGR VCL MICALL1 NR2F2 ABCA1 SOAT1 CSF2RB ADGRL2 ELOVL5 SCARA3 HERC1 IARS2 BST2 ZNF91 GYS1 PIP4K2A TGFB1I1 LPP EIF4B KIF20A NHS SRSF11 CHKB

Decreased expression (250):
KRT19, RBM34, PERP, GAPDH, KRT14, AQP3, S100A8, LGALS4, SERPINB5, DSP, KRT13, KRT5, MAP7, ADM, S100A9, SLPI, S100A10, KRT15, F2RL1, AMDHD2, CDH3, AEBP1, S100A7, ASS1, PI3,
TM4SF1, S100A2, CXCL14, TRIM29, SPRR3, FGFR3, ITM2C, CASP2, KRT16, CSTA, S100P, SPINK1, CEACAM7, CD9, TPD52, ISG20, EMP1, AKR1B10, KRT17, GPRC5A, FABP5, PCOLCE2, CLCA4, DSG3, CLTB,
PIM1, BHLHE41, SERPINB1, KRT6B, KRT6A, CIAO3, ADIRF, HEBP2, SPRR1A, LCN2, BAMBI, PKP2, S100A14, NUTF2, THBS2, DUSP11, SCGB2A1, KRT20, CASP10, ANXA1, VAMP8, SFRP4, HOPX, ELN, FCGBP,
E2F2, CRIP1, FABP1, OSTF1, ID3, COMP, ADD3, TMEM14A, CTSZ, TSPAN8, GNLY, CNOT4, FERMT1, EIF5A, PECR, SPRR1B, KRT23, TCTN2, CYBA, CLIC5, CXCL8, H2AC6, KLK10, EFNA1, RAB25,
GLOD4, SCRG1, CD14, CXADR, FOLR1, TMEM176A, EEF1A2, TDP2, IL1R2, CDH1, CSTB, LITAF, CEACAM5, ANXA4, DOK5, SDC1, CCN2, GCNT3, VIL1, PCSK1N, ELF3, CLDN7, LINC00623, NCK1, JUP,
BPGM, SSBP1, VSNL1, LCP1, SFN, CRABP2, MRPL18, BAALC, MMP10, COL17A1, SPON1, S100A11, GABRP, HSPA1A, PYCARD, SERPINB3, KLF5, PCK1, MRPS18A, MUC2, RAB29, RPA3, TAGLN, GOLT1B, DENND1B,
SWAP70, AOC1, EIF2S3, ID2, MALL, HSBP1, UPP1, PNO1, PGGT1B, TANK, NPTX2, INAVA, ESRP1, ALDH5A1, BGN, CHP1, UCHL3, FOXC1, CMAS, GPX2, CEACAM6, MREG, TRAF3IP2, SPRR2B, CRYZ,
GGPS1, COQ8A, PPA1, LAMB3, TXN, PEX2, SERPINA5, CTSK, ATP6V1H, HK2, CP, SPINT2, SNAI2, NAMPT, RNF128, GPX3, AKR1C3, LYPLA1, PLA2G2A, TIMP4, CALB2, IFT57, CGRRF1, INHBA, PSMC2,
CD59, ACTA2, ANXA2P2, DMAC2L, CD58, GSTK1, RGS16, LMBRD1, SKP1, TTYH1, COMMD3, TMEM243, MED6, EPS8L2, ATP1B3, ACKR3, PSMA1, HSD17B2, ADA, FGFBP1, LY6D, CSRP2, TNFAIP6, SCD5, PMP2,
SLC2A5, VTCN1, KRT8, TSPAN3, ATP6V1C1, SINHCAF, TRIM36, CEBPA, CNIH4, ACVR1B, CLEC2B, CEMIP, ETHE1, GPA33, TRIM16, DCN, LAD1, CIAO2B, CFAP298, ACOT13, IK, RRAD, CALML3, CEACAM1, IGFBP6

Link: https://ncbi.nlm.nih.gov/gene/497189
